Set: cyproheptadine-1938
Species: Homo sapiens
Database: Harmonizome dataset CMAP Signatures of Differentially Expressed Genes for Small Molecules
Set type: small molecule perturbation
Association: gene-small molecule associations by differential expression of gene following small molecule perturbation
Measurement: gene expression by microarray

Increased expression (100):
- ABHD3 (abhydrolase domain containing 3, phospholipase)
- ABHD5 (abhydrolase domain containing 5, lysophosphatidic acid acyltransferase)
- AKAP13 (A-kinase anchoring protein 13)
- AKAP17A (A-kinase anchoring protein 17A)
- ALDH3B1 (aldehyde dehydrogenase 3 family member B1)
- ANKRD40 (ankyrin repeat domain 40)
- APLP2 (amyloid beta precursor like protein 2)
- ARFGAP3 (ARF GTPase activating protein 3)
- ARID4A (AT-rich interaction domain 4A)
- ARSJ (arylsulfatase family member J)
- CADM3 (cell adhesion molecule 3)
- CAMSAP1 (calmodulin regulated spectrin associated protein 1)
- CDKN2C (cyclin dependent kinase inhibitor 2C)
- CHAC1 (ChaC glutathione specific gamma-glutamylcyclotransferase 1)
- CHD3 (chromodomain helicase DNA binding protein 3)
- CIZ1 (CDKN1A interacting zinc finger protein 1)
- CLIP1 (CAP-Gly domain containing linker protein 1)
- COL4A6 (collagen type IV alpha 6 chain)
- CTBS (chitobiase)
- CTNNBIP1 (catenin beta interacting protein 1)
- CUL2 (cullin 2)
- DAB2 (DAB adaptor protein 2)
- DGKA (diacylglycerol kinase alpha)
- DLK2 (delta like non-canonical Notch ligand 2)
- DNAJB9 (DnaJ heat shock protein family (Hsp40) member B9)
- DYRK2 (dual specificity tyrosine phosphorylation regulated kinase 2)
- EID1 (EP300 interacting inhibitor of differentiation 1)
- EIF2AK3 (eukaryotic translation initiation factor 2 alpha kinase 3)
- EOGT (EGF domain specific O-linked N-acetylglucosamine transferase)
- FNBP1 (formin binding protein 1)
- FNBP1L (formin binding protein 1 like)
- GMEB1 (glucocorticoid modulatory element binding protein 1)
- GPR37 (G protein-coupled receptor 37)
- GRK5 (G protein-coupled receptor kinase 5)
- GRK6 (G protein-coupled receptor kinase 6)
- GULP1 (GULP PTB domain containing engulfment adaptor 1)
- HERPUD1 (homocysteine inducible ER protein with ubiquitin like domain 1)
- INTS7 (integrator complex subunit 7)
- KLF5 (KLF transcription factor 5)
- KLHL20 (kelch like family member 20)
- KRIT1 (KRIT1 ankyrin repeat containing)
- LGALS8 (galectin 8)
- LRRC1 (leucine rich repeat containing 1)
- MACROH2A2 (macroH2A.2 histone)
- MAP3K9 (mitogen-activated protein kinase kinase kinase 9)
- MBNL2 (muscleblind like splicing regulator 2)
- MET (MET proto-oncogene, receptor tyrosine kinase)
- MICALL1 (MICAL like 1)
- MID1 (midline 1)
- MIS12 (MIS12 kinetochore complex component)
- NAA40 (N-alpha-acetyltransferase 40, NatD catalytic subunit)
- NFAT5 (nuclear factor of activated T cells 5)
- NPAS2 (neuronal PAS domain protein 2)
- PABPN1 (poly(A) binding protein nuclear 1)
- PIK3CD (phosphatidylinositol-4,5-bisphosphate 3-kinase catalytic subunit delta)
- PLSCR3 (phospholipid scramblase 3)
- PTPN18 (protein tyrosine phosphatase non-receptor type 18)
- PYGB (glycogen phosphorylase B)
- RIOK3 (RIO kinase 3)
- RP2 (RP2 activator of ARL3 GTPase)
- RRP1B (ribosomal RNA processing 1B)
- SDC2 (syndecan 2)
- SDF2L1 (stromal cell derived factor 2 like 1)
- SEC23B (SEC23 homolog B, COPII component)
- SERBP1 (SERPINE1 mRNA binding protein 1)
- SEZ6L (seizure related 6 homolog like)
- SIRT3 (sirtuin 3)
- SIRT6 (sirtuin 6)
- SLC19A2 (solute carrier family 19 member 2)
- SLC33A1 (solute carrier family 33 member 1)
- SLC35D1 (solute carrier family 35 member D1)
- SLK (STE20 like kinase)
- SMG7 (SMG7 nonsense mediated mRNA decay factor)
- SOD2 (superoxide dismutase 2)
- SQLE (squalene epoxidase)
- STXBP3 (syntaxin binding protein 3)
- STYK1 (STY kinase 1)
- SUGP1 (SURP and G-patch domain containing 1)
- SUMO1 (small ubiquitin like modifier 1)
- SYNCRIP (synaptotagmin binding cytoplasmic RNA interacting protein)
- TCF3 (transcription factor 3)
- TFE3 (transcription factor binding to IGHM enhancer 3)
- TMED5 (transmembrane p24 trafficking protein 5)
- TMED7 (transmembrane p24 trafficking protein 7)
- TNFAIP1 (TNF alpha induced protein 1)
- TOPORS (TOP1 binding arginine/serine rich protein, E3 ubiquitin ligase)
- TRD (T cell receptor delta locus)
- TRIM5 (tripartite motif containing 5)
- TSC22D1 (TSC22 domain family member 1)
- TTBK2 (tau tubulin kinase 2)
- UBB (ubiquitin B)
- UBE2J1 (ubiquitin conjugating enzyme E2 J1)
- UBFD1 (ubiquitin family domain containing 1)
- VCP (valosin containing protein)
- VEZF1 (vascular endothelial zinc finger 1)
- VPS33A (VPS33A core subunit of CORVET and HOPS complexes)
- XBP1 (X-box binding protein 1)
- ZNF165 (zinc finger protein 165)
- ZNF609 (zinc finger protein 609)
- ZNF623 (zinc finger protein 623)

Decreased expression (100):
AARSD1 ADGRF1 ARGLU1 ATP8B1 B3GNT1 BIN3 BMAL2 BMS1 BSCL2 BSG C6orf47 CBY1 CCNP CD151 CEP72 CHAF1B CHCHD7 CLPB COMMD10 CRABP2 CTSF DCLRE1B DMBT1 DNAJB6 DNAJC7
DOCK1 DTX4 ECHDC2 ELAVL2 ERCC5 ERI3 ERMP1 FAM174C FAM222B FGF4 GLOD4 GTF2E1 H2BC10 HOOK2 HS1BP3 KIAA0753 KLHL26 LUC7L LYPD1 MCCC1 MDK MGMT MINDY3 MOCS2 MOXD1
MPDU1 MRPL58 MX1 NAGK NDRG3 NHEJ1 NMD3 NMNAT2 NOL6 NUDT11 OAS3 P2RX4 PADI1 PAK1IP1 PARG PEX26 PLEKHO2 POLD1 PPP6R3 PSMC3 PTPN9 RAP1GAP2 RETREG3 RNF122 RPL23AP32
RUVBL1 RUVBL2 S100A4 SDHA SETMAR SHLD2 SIRT7 SMU1 SNTA1 SNX5 TACC3 TCTN2 TDRD7 TEFM TMX2 TSEN2 UBAC1 UROS VPS28 ZC3H3 ZDHHC24 ZNF239 ZNF32 ZNF358 ZNF552
